Genes Up-Regulated In Myotonic Dystrophy 2 Markers In Human Skeletal Muscle GSE48828
Homo sapiens, Enrichr library HDSigDB Human 2021

Study: GSE48828
Set type: gene signatures collected for Huntington's disease research
Resource: https://www.hdinhd.org/

Genes (1313):
AADAT, AASDH, ABCA9, ABCB4, ABCC9, ABHD10, ABLIM1, ABR, ACAD10, ACAD11, ACAD8, ACAT1, ACHE, ACOT11, ACSF2, ACTN3, ACVR2B, ADAM19, ADAM20, ADAM22, ADAM23, ADAMTSL3, ADAMTSL5, ADARB1, ADCK1,
ADGRA3, ADGRF2P, ADGRF4, ADHFE1, ADPRHL1, ADSS1, AEBP2, AFDN, AFF3, AGAP1, AGBL1, AGBL3, AGK, AGL, AGMAT, AGO1, AGO4, AGPAT3, AHCYL2, AHDC1, AHNAK, AHSA2P, AIG1, AKAP1, AKAP13,
AKAP6, AKAP9, AKR7A2, AKR7A3, AKR7L, ALDH1A2, ALDH5A1, ALDH6A1, ALG6, ALMS1, ALPK2, ALS2, AMACR, AMOT, AMPD1, AMY1A, AMY1B, AMY1C, AMY2A, AMY2B, ANGPT1, ANK1, ANK2, ANK3, ANKFY1,
ANKH, ANKRD12, ANKRD16, ANKRD26, ANKRD50, ANKS1A, ANKS1B, ANXA2R, AP3M2, APC, APCDD1, APLNR, APOBEC2, APOOL, AQP4, AQP7, AQP7B, AQP7P3, AR, ARGLU1, ARHGAP18, ARHGAP21, ARHGAP24, ARHGAP28, ARHGAP29,
ARHGAP32, ARHGAP35, ARHGEF10, ARHGEF6, ARID4A, ARMCX4, ARMCX5-GPRASP2, ARPP21, ART1, ASAH1, ASAP2, ASB1, ASB10, ASB14, ASB15, ASB16, ASB4, ASH1L, ASPA, ASPH, ASPN, ASXL2, ATAD1, ATF7IP, ATG2B,
ATM, ATP1A2, ATP1B4, ATP2A1, ATP2A2, ATP2B2, ATP2B4, ATP5F1A, ATP5MC3, ATP7A, ATP7B, ATP8A1, ATRN, ATRX, ATXN1, ATXN7L2, AVIL, B3GALT1, B3GALT2, BAZ2B, BCKDHB, BCL2, BCLAF3, BDH1, BDH2,
BDP1, BHLHE41, BICC1, BIRC6, BIVM, BOD1L1, BPTF, BTBD6, BTBD9, BTD, BTNL9, BTRC, C1QTNF3, C2CD5, CA14, CA3, CACNA1S, CACNA2D1, CACNG6, CALHM5, CALM1, CAMK2G, CAPN3, CAPN6, CAPRIN2,
CARF, CARNS1, CASQ1, CATSPER2, CAV1, CBFA2T2, CCDC14, CCDC141, CCDC171, CCDC186, CCDC80, CCDC88A, CCDC93, CCDC9B, CCL20, CCR3, CD248, CD274, CD34, CD36, CD38, CDC42BPA, CDC42BPB, CDCA7L, CDH13,
CDH2, CDK5RAP3, CDK6, CDKAL1, CDON, CDRT4, CDS2, CECR2, CENPC, CEP170, CEP192, CEP85, CEP85L, CFAP44, CHD2, CHD6, CHD9, CHRNG, CILP, CIRBP, CLASP1, CLASP2, CLCN1, CLCN3, CLCN5,
CLEC2D, CLMN, CMYA5, CNGA1, CNOT6L, CNTN1, COBLL1, COL15A1, COL19A1, COL1A1, COL1A2, COL24A1, COL3A1, COL4A3, COL4A4, COL4A5, COL5A2, COL6A1, COLGALT2, COLQ, COQ10A, COQ2, COQ3, COQ9, COX15,
COX20, CPE, CPEB2, CPEB3, CPED1, CPLANE1, CPT2, CREBL2, CREBZF, CRYZL1, CS, CSAD, CTAGE1, CTAGE15, CTAGE4, CTAGE6, CTAGE8, CTAGE9, CTDSP2, CTDSPL, CTNNA3, CTNND1, CUTC, CX3CR1, CXADR,
CXCR6, CYB5D1, CYFIP2, CYP2E1, CYP2J2, CYP4V2, CYP4X1, DAAM1, DAPK1, DAPK2, DBP, DDI2, DDIT4L, DDX42, DDX60, DENND11, DENND1B, DENND2C, DEPDC1, DET1, DGCR8, DGLUCY, DHTKD1, DHX35, DICER1,
DIPK1A, DIXDC1, DKK2, DLAT, DLC1, DLD, DLG2, DMD, DMPK, DMXL1, DMXL2, DNAH11, DNAJC28, DNHD1, DNMT3A, DOCK9, DOP1A, DOP1B, DPF3, DPH6, DPY19L2, DPY19L2P1, DPY19L2P2, DRC8, DROSHA,
DST, DTNA, DTX3, DUSP10, DYNC1I2, DYNLL2, DYRK2, DZIP3, E2F8, ECHDC2, EDA2R, EEF1AKMT2, EEF2K, EFHC1, EFHD1, EFR3B, EGFR, EGR1, EIF4H, ELAPOR2, ELP4, EML1, ENC1, ENDOD1, ENPEP,
ENPP5, EPB41L2, EPDR1, EPG5, EPHA4, EPHA5, EPHB1, EPM2AIP1, EPSTI1, ERBB3, ERBB4, ERCC6, ERI2, ESR1, ESRRB, ETAA1, ETFBKMT, EWSR1, EXOC4, EXOC6, EXTL1, EYA1, FADS2, FAM120C, FAM13C,
FAM217B, FAM78A, FANCM, FAS, FAT1, FAT4, FAXDC2, FBN1, FBP2, FBXO3, FBXO40, FBXO9, FBXW2, FBXW7, FECH, FER, FEZ2, FGD6, FGF6, FHL1, FHL3, FILIP1, FILIP1L, FITM1, FKTN,
FLRT2, FLRT3, FMNL3, FMO4, FN1, FNBP4, FNDC3A, FNDC5, FRAS1, FREM1, FREM2, FRK, FRY, FSD1L, FSTL5, FTH1, FUBP3, FXYD6, FXYD6P3, FYCO1, FZD4, FZD7, G0S2, GAB1, GABBR1,
GADL1, GALC, GALNTL6, GAS2, GAS7, GBF1, GDAP1, GEN1, GFOD1, GJC1, GLCE, GLG1, GNPTAB, GOLGA4, GOLGB1, GOT1, GPAM, GPATCH8, GPD1, GPD1L, GPHN, GPR21, GPR52, GPRASP1, GPRASP2,
GPRIN3, GPT2, GRAMD1B, GRAMD1C, GRAMD2B, GRK5, GSK3B, GSN, GSPT2, GUCY1A1, GUCY1B2, GYS1, H1-0, H1-6, H3-3A, H3-5, HBB, HBD, HCN1, HDHD2, HEATR5A, HEATR6, HECTD4, HEG1, HELZ,
HERC1, HERC2, HERC3, HERC6, HGSNAT, HIBCH, HJV, HLCS, HLF, HLTF, HMBOX1, HMCN1, HMG20A, HMGCS1, HMGN3, HOMER2, HOXA5, HOXA9, HPGD, HS3ST5, HSPA2, HSPB2, HSPG2, HTT, HUWE1,
HYAL4, IBTK, ICA1L, ICE2, IFI44, IFI44L, IFIT1, IFIT1B, IFIT2, IFIT3, IFNA1, IFNA10, IFNA13, IFNA14, IFNA16, IFNA17, IFNA2, IFNA21, IFNA4, IFNA5, IFNA6, IFNA7, IFNA8, IFT172, IFT81,
IGDCC4, IGFBP5, IGIP, IGLL1, IGLL5, IGSF9B, IHO1, IKBKB, IKZF2, IL11RA, IL17D, INMT, INO80D, INPP5B, IREB2, IRS1, ISLR, ITFG1, ITFG2, ITGA11, ITGA7, ITGA9, ITGB1BP2, ITGB6, ITGBL1,
ITIH4, ITIH5, ITPR2, JAK2, JARID2, JPH1, JPH2, JUN, KALRN, KAT2A, KAT6B, KBTBD12, KBTBD3, KCNJ2, KDM5A, KIF13A, KIF13B, KIF1B, KIF5A, KIN, KLF12, KLF13, KLHDC1, KLHL31, KLRG1,
KMT2A, KMT2C, KMT2D, KMT5B, KNTC1, KRABD5, KREMEN1, KY, L2HGDH, LAMA4, LAMB2, LARS2, LASP1, LCE3A, LCE3B, LCE3C, LCE3D, LCE3E, LCOR, LDB3, LDHB, LDHD, LDLRAD4, LEFTY2, LENG8,
LGALSL, LGI1, LIMA1, LIMCH1, LINC01089, LMO7, LMOD1, LMOD3, LNPEP, LRBA, LRIG2, LRMDA, LRP1B, LRP6, LRRC37A, LRRC37A2, LRRC37A3, LRRC37B, LRRC39, LRRFIP1, LRRFIP2, LRRTM4, LSM14B, LSM8, LSP1,
LTBP1, LUC7L, LUC7L3, LY6G5B, LYST, MACF1, MADD, MAF, MAGI1, MALAT1, MAMDC2, MAML3, MAMSTR, MAOB, MAP2K6, MAP3K13, MAP4, MAP6D1, MAPDA, MARCHF8, MARF1, MASP1, MAU2, MB, MBD5,
MBIP, MBL1P, MBNL1, MBOAT1, MBTD1, MBTPS2, MC4R, MCC, MCM9, MCOLN3, MCTS1, MDH1, MDN1, MED12, MED13, MED13L, MED14, MED23, MED24, MED7, MEF2C, MEGF10, MEIS1, MEOX2, MFAP4,
MFAP5, MIA2, MLEC, MLF1, MMACHC, MMP16, MNAT1, MON2, MPDZ, MPHOSPH6, MPHOSPH9, MPP7, MPPED2, MRO, MROH7, MRPS25, MRTFB, MSH2, MSS51, MSTN, MT-CO3, MT-ND4, MT-ND5, MTCL3, MTERF4,
MTF2, MTMR3, MTMR4, MTR, MTRES1, MTSS1, MUC20, MVB12B, MYCBP2, MYH1, MYH10, MYH2, MYH3, MYH6, MYH7, MYH7B, MYH8, MYL1, MYL3, MYLIP, MYLK2, MYLK3, MYO18A, MYO18B, MYO5A,
MYO6, MYO9A, MYOM1, MYOM2, MYOM3, MYORG, MYOT, MYOZ3, MYPN, MYSM1, N4BP2L2, NAA40, NAALADL2, NAPEPLD, NAV1, NAV2, NBEA, NBEAL1, NCALD, NCOA2, NCOR1, NDRG2, NDST1, NEB, NEDD1,
NEK10, NEK9, NEMF, NEO1, NES, NEU3, NEURL2, NEXN, NF1, NFIA, NFIB, NFIX, NHLRC2, NICN1, NID2, NIN, NIPAL3, NIPSNAP3A, NIPSNAP3B, NKAIN2, NKTR, NNT, NOS1, NOTCH2, NOTCH3,
NPHP1, NPNT, NPTN, NPY6RP, NR2C1, NR3C2, NRAP, NREP, NRP1, NSD1, NSD3, NT5C1A, NUDT12, NUDT3, NUDT4, NXPE3, OBSCN, OBSL1, OGA, OGT, OLFML1, OPHN1, OR1E1, OR1E3, OR4M1,
OR4M2, OR4M2B, OR9A2, OSBP, OSBPL6, OSBPL7, OSGEPL1, OSGIN2, OSTN, OTUD4, OXNAD1, P2RY1, PABIR3, PACS2, PALLD, PALMD, PAN2, PANK1, PAQR9, PARP14, PATJ, PAX3, PBX1, PBX2, PCBD2,
PCCB, PCDHB13, PCDHB14, PCDHB5, PCDHB8, PCDHGC5, PCID2, PCNX1, PCYOX1, PDE11A, PDE4DIP, PDE5A, PDE7B, PDHA1, PDIK1L, PDK2, PDP1, PDZD2, PEBP4, PER3, PEX7, PFKFB1, PFKM, PGAP1, PGGT1B,
PGM5, PGPEP1, PGR, PHKA2, PHLDB1, PHOSPHO2, PI16, PIGL, PIGM, PIK3C2B, PIKFYVE, PILRB, PKD1L1, PLA2G7, PLAGL1, PLAGL2, PLCB1, PLCB4, PLCD4, PLCL1, PLCZ1, PLD1, PLEC, PLEKHA5, PLXDC1,
PLXNC1, PMPCB, PNISR, POFUT3, POGZ, POLR3K, POMK, POU2F1, PPARA, PPARGC1B, PPFIBP1, PPFIBP2, PPM1K, PPP1R12B, PPP1R1C, PPP1R2, PPP1R2B, PPP1R2P1, PPP1R3A, PPP1R3C, PPP2R3A, PPP3CB, PPWD1, PREX2, PRICKLE1,
PRKAG3, PRKCQ, PRKN, PRP4K, PRPF18, PRPH2, PRR16, PRRC2C, PRRX1, PRSS1, PRSS2, PRSS3, PRSS3P2, PRSS42P, PTCD2, PTER, PTGDR, PTPRB, PTPRD, PTPRM, PTPRS, PUS10, PWWP3B, PYGM, QDPR,
RABGAP1L, RALGAPA1, RALGAPA2, RAPGEF1, RAPGEF2, RAPH1, RARB, RASA1, RASA4, RASA4B, RASAL2, RASGRP3, RASSF4, RASSF9, RBAK, RBFOX2, RBIS, RBL1, RBM12B, RBM14, RBM14-RBM4, RBM24, RBM25, RBM41, RBM43,
RBM5, RBMS2, RBMS3, RC3H2, RCAN2, RCBTB1, RCSD1, RDH5, REEP1, RERGL, RESF1, RET, RFC3, RFX7, RGN, RHOBTB1, RIMKLB, RNF128, RNF168, RNF213, RNF217, RNPC3, ROCK1, ROPN1, ROPN1B,
RPS6KA2, RPS6KA6, RSAD2, RSKR, RSPO3, RTN4IP1, RTTN, RUFY3, RUNX1T1, RWDD3, RXRG, RYR1, SACS, SAMD9L, SATB1, SCARA5, SCN2B, SCN4A, SCN4B, SCN7A, SDHA, SEC16B, SEC31B, SECISBP2L, SEMA3C,
SEMA5A, SEMA6A, SEMA6C, SEMA6D, SENP8, SEPSECS, SETBP1, SETD4, SETX, SF3A3, SFRP4, SFT2D2, SGCD, SH3YL1, SHISA4, SHPK, SHPRH, SIDT2, SIX1, SKP1, SLC10A7, SLC12A2, SLC12A6, SLC15A2, SLC16A1,
SLC18B1, SLC20A2, SLC23A2, SLC25A11, SLC25A12, SLC25A16, SLC25A17, SLC25A34, SLC25A36, SLC25A4, SLC25A40, SLC29A1, SLC29A2, SLC2A12, SLC2A4, SLC35E3, SLC36A2, SLC38A11, SLC38A3, SLC40A1, SLC44A2, SLC44A5, SLC45A3, SLC49A4, SLC4A7,
SLC60A2, SLC67A2, SLC6A1, SLC9A2, SMAD2, SMAD9, SMARCA2, SMC6, SMG6, SMOC2, SMPX, SMYD1, SNCA, SNRNP35, SNRNP70, SNRPA1, SNRPN, SNURF, SNX21, SNX7, SORBS2, SORL1, SOS2, SOX6, SP2,
SP4, SPAG17, SPATA20, SPATA25, SPG11, SPRY2, SPSB4, SPTAN1, SPTBN1, SPX, SRL, SRR, SRRM2, SRSF10, SRSF2, SRSF5, SSPN, ST8SIA2, STAC3, STON2, STX16, SUGP2, SUMO2, SUN1, SUOX,
SVIL, SYNC, SYNE1, SYNE3, SYNJ2BP, SYNM, SYNPO2L, SYNRG, SYPL2, TACC2, TAF1, TAF15, TAF1L, TAL2, TAMM41, TAOK1, TAPBPL, TARDBP, TAS2R13, TAS2R14, TAS2R19, TAS2R20, TAS2R3, TAS2R30, TAS2R31,
TAS2R33, TAS2R36, TAS2R4, TAS2R43, TAS2R45, TAS2R46, TAS2R50, TBC1D16, TCAP, TCF4, TDO2, TDRD6, TEAD1, TENM1, TET1, TET2, TGFB2, THRSP, TLN2, TM6SF1, TMEM108, TMEM117, TMEM131L, TMEM144, TMEM161B,
TMEM182, TMEM47, TMEM63A, TMEM65, TMEM69, TMEM74B, TMEM80, TMEM8B, TMEM94, TMT1B, TNFRSF19, TNIK, TNNI1, TNRC6A, TNRC6B, TNRC6C, TNS1, TNXA, TNXB, TOB1, TOB2, TOGARAM1, TOM1L2, TP53BP1, TP53INP1,
TP63, TPCN1, TPI1, TPM1, TPM3, TPPP2, TRA2A, TRAF5, TRAK1, TRDMT1, TRDN, TRERF1, TRIM45, TRIM52, TRIM55, TRIM7, TRIO, TRIP4, TRMT11, TRPM4, TRPS1, TRPV1, TRRAP, TSC1, TSLIG3B,
TSPAN18, TSPAN2, TSPYL5, TTC14, TTC3, TTN, TUBGCP5, TUG1, TULP4, TXLNB, TYRP1, UACA, UBA5, UBR2, UGT3A1, UGT3A2, UNC13B, UPF3A, USP2, USP34, USP40, USP46, USP54, UTRN, VDAC3,
VPS13A, VPS13B, VPS13C, VPS13D, VPS39, VPS52, VSIG10, VSTM4, WDFY3, WDR11, WDR37, WDR6, WDR7, WFDC11, WNK1, WNK2, WNT5A, WSB1, XKR6, XPA, XPO4, YAP1, YLPM1, YTHDC2, ZBED5,
ZBTB20, ZBTB37, ZC3H13, ZDHHC21, ZDHHC7, ZFHX4, ZFP3, ZFPM2, ZFYVE16, ZGRF1, ZHX3, ZIC1, ZKSCAN8, ZMYM2, ZMYM3, ZNF106, ZNF112, ZNF117, ZNF221, ZNF235, ZNF248, ZNF260, ZNF280D, ZNF284, ZNF382,
ZNF383, ZNF385C, ZNF407, ZNF423, ZNF426, ZNF431, ZNF436, ZNF445, ZNF45, ZNF462, ZNF490, ZNF493, ZNF532, ZNF585A, ZNF585B, ZNF595, ZNF600, ZNF605, ZNF706, ZNF708, ZNF711, ZNF716, ZNF718, ZNF726, ZNF728,
ZNF732, ZNF827, ZNF880, ZNF90, ZNRF1, ZRSR2, ZRSR2P1, ZSCAN20, ZSCAN26, ZSCAN30, ZXDA, ZXDB, ZXDC
